Gene set: MGS1069 Murine C2C12 myotube 6d diff v 0d diff GSE51883
Species: Mus musculus
Database: Enrichr library SysMyo Muscle Gene Sets
Study: GSE51883
Set type: genes differentially expressed in disease samples or models against controls
Resource: http://sys-myo.rhcloud.com/

Up-regulated or higher (168):
Ttn, Pgam2, Klhl40, Mb, Sgcg, Gyg1, Mef2c, Cacna1s, Cox8b, Ankrd2, Tspan13, Trim63, Trdn, Atp2a2, Col6a1, Fggy, Slc2a6, Myot, Aamdc, Casp12, Fgfbp1, Rap1gap2, Casq2, Mybph, Tspan32,
Gadd45a, Cav3, Phkb, Cpq, Qpct, Smpx, Mylpf, Cox6a2, Cdkn1a, Tnni1, Ccndbp1, Myom3, Gpr155, Phf10, Myoz2, Tnnt3, Rilpl1, Actc1, Hes6, Tspan7, Mmp2, Sgca, Pacsin3, Pfkm, Stac3,
Nfe2l1, Rab40b, Fgfrl1, Vamp5, Nrep, Myh4, Ablim3, Map1lc3a, Itgb1bp2, Myom2, Ms4a4d, Neb, Fbn1, Calml4, Porcn, Rnf11, Tcp11l2, Apobec2, Tmem38b, Synpo2l, Tnnt1, Dcn, Lmod2, Trim54, Tnnt2,
Atp2a1, Renbp, Myh3, Fgf21, Islr, Hephl1, Atraid, Tgm2, Prkag3, Ckm, Sh3bgr, Casq1, Postn, Hsd11b1, Slc40a1, Actn3, Adss1, Atp1a2, Rbfox1, Tnnc2, Plpp1, Srl, Txlnb, Klhl41, Mamdc2,
Cilp, Tmem140, Bgn, Lincmd1, Pgap4, Pdlim3, Hjv, Fam20a, Dhcr7, Chrng, Serpinb9g, Selenop, G0s2, Csrp3, Tceal7, Cd36, Myh8, Myl4, Cdh13, Hrc, Unc45b, BC051019, Adamts5, Fbxw7, Filip1,
Emc2, Gprc5c, Pygm, Rbm24, Pigp, Plaat3, Mymk, Fez1, Grtp1, Col1a1, Ryr1, Rtn2, Macrod1, Dhrs7c, Tbx15, Dag1, 2200002D01Rik, Tnni2, Hspb7, Lmod3, Tmem38a, Hspb2, Tmem158, Etfrf1, Hspb3,
Cavin4, Mgp, Tmem182, Mef2a, Eda2r, Tm6sf1, Tnnc1, Mustn1, Igf1, Myh1, Bmp4, Myh7, Myog, Cap2, Tmod1, Cd55, Acsl6, Erbb3
